CREB1
Homo sapiens, Harmonizome dataset CM4AI KOLF21J CRISPRi Gene Perturbation Atlas

cAMP responsive element binding protein 1. This gene encodes a transcription factor that is a member of the leucine zipper family of DNA binding proteins. This protein binds as a homodimer to the cAMP-responsive element, an octameric palindrome. The protein is phosphorylated by several protein kinases, and induces transcription of genes in response to hormonal stimulation of the cAMP pathway. Alternate splicing of this gene results in two transcript variants encoding different isoforms. [provided by RefSeq, Jul 2008] (NCBI Entrez Gene Database, 1385)

Set type: gene perturbation
Association: gene-gene perturbation associations by differential expression of gene A following perturbation of gene B
Measurement: gene expression by RNA-seq

Increased expression (255):
P2RY11, CDH17, OLFM4, RGPD4, RGL4, DCUN1D5, HBZ, KCNN4, KCNE3, ATP1A4, SAMD5, MSMP, C1QTNF1, GPX2, CHTF8, CFAP157, H1-6, RRAD, SHISA7, CPLX4, TBX15, PTGER3, SERPINE1, AFM, ADTRP,
PTGER1, CXCL2, LMO1, LTBP2, PAX6, PAX5, ARHGAP36, FETUB, FABP5, OTUD6A, MUC5B, PSCA, HES2, TDO2, PMCH, STAP1, NR4A3, FGF3, FGF7, ZNF563, BTBD18, GYS2, SLC39A5, OR6A2, S100A5,
SETSIP, HBD, ADH6, MYO16, CLEC14A, HLA-DPA1, SLC28A2, VENTX, CELA3B, LITAFD, CYP2C8, GC, SPATA22, GATA5, SPMAP1, LTF, OPRM1, GDF9, LRRC70, FGFBP2, SLC2A5, ELOVL3, FAM240A, SYT15B, CIMAP1D,
LHFPL7, DYNLT4, G6PC1, INTS11, IRAG2, SPEM1, CSN1S1, C9, CDKN2A, CD6, SOX1, SPOCK2, FGF21, CARD18, ZSCAN5B, MS4A4A, OR8A1, CD19, CAMP, COX4I2, KBTBD13, FOXI2, SPDYE17, IL5, OR2A12,
OLAH, ZSWIM2, RPS18, PCDHA1, LOC390937, FAM3D, MUC6, AGR2, NACA2, GFI1B, CCL25, KCNK7, RSAD2, TF, EFCAB3, CTXN2, MOB3C, TFAP2A, RPA4, PRSS51, LHX5, DND1, TPPP2, IL12A, PLA2G4E,
GLRB, KRT17, PMP2, TNR, DQX1, ADGRA1, BAHCC1, ADAM7, TDRD10, EMP1, NPFFR1, PKDREJ, SH2D4B, GABRR2, MRAP, CAMK2B, CYP2A6, ASTL, GATAD2A, AQP7, ANKRD20A1, CRTAM, CCDC74B, QNG1, GCOM1,
ANKRD66, NPBWR1, FAM81B, TYR, TTC36, OR10G3, MEPE, HIGD1C, TRAF3IP3, RBX1, MAMDC4, AOC1, DBH, CYP1A1, CD38, MZB1, PLA2G5, EVI2A, GOLGA8K, HRG, CSF1R, ZBED5, LAMP5, SLC7A4, ABCA12,
CACNA2D4, PLCD4, DCT, LPAR5, SNTN, TMEM45B, OR10G4, AGR3, SHOX, RPSA, AGBL1, SMCO2, ZNF891, CEP95, DOP1A, EFNB2, SIX1, C22orf15, ANGPTL2, TENM1, NCS1, LIMCH1, CENPN, SELENOV, THOC6,
YME1L1, GPR37, PSTK, FPGS, L3MBTL1, TASOR2, FBN3, CDKL3, RPS15, GRAMD4, USP25, PFDN5, MGST2, H2BC7, METTL4, ADAT2, FOXJ1, SND1, TOMM7, RPL36A, ALYREF, HMCES, TMEM256, CXCL5, POLR2L,
PSMC5, NR2F6, ZNF488, POU5F2, PPP4R4, CSF2RA, SUSD4, SH2D4A, ZNF773, NPIPB7, SPPL2A, FHOD1, CENPM, RAB13, SURF2, RWDD2B, CCNB1IP1, ELAC2, RSL24D1, ANKRD54, FN1, EFCAB6, OTUD7B, CCDC40, SHANK2,
GCSH, RAC3, TSPAN7, CSNK2A1, MYO3A

Decreased expression (127):
HPSE GP1BA CARF PPEF1 PCDHGA6 DNAI1 GLIPR1L1 STK4 KCNJ11 ADAMTS15 B3GNT9 TMEM132E ZFP28 MYO3B C5orf47 B3GNT4 ZNF365 GSG1 RASA4B MTTP ZBTB39 C22orf23 HOMER3 HRH4 NBPF8
PLCXD3 ULBP3 SV2C ALKAL1 SMIM47 CHST11 SYCE3 RIN1 MPZ DENND2D ACSS1 BMP5 GARIN5A MACROH2A1 GRIN2C BTNL8 CNPY4 PRRT4 ARFIP2 SORCS2 SLC2A2 SPCS3 HTR3E IQSEC1 PDE11A
ZNF670 GABRE AK8 FREM3 RPL10 LIPA SLC67A1 CLDN1 GHDC CDC42EP1 ARMCX1 UBE2J1 MAP4 XYLT1 SLC25A36 ZNF593 PCNX2 ATMIN MICAL2 HS3ST1 ARMC9 EPS15 KRABD4 ESYT2 SLC4A10
OR3A2 CFAP73 MAP3K2 DCTN3 TOB1 KCNK1 GRM8 PHF8 SEMA6B LTA4H PTBP2 IKBKG FAM110A COG1 TMEM243 AP1G1 GUCA1A INPP5J CFAP44 PIWIL4 OXCT2 LRRC39 ATAD2 UBR7 PIP4P2
COPS7B CEP192 CCDC159 UBIAD1 PLEKHG1 SYT3 AFG2B SLC37A1 SLC45A4 PIK3C3 LMO4 PALLD CREB1 CKB FLYWCH2 RFNG C12orf57 CLDN6 SCG5 SYNGR1 FES CD109 NAGA PACRGL LRP11
DBR1 CRISPLD1
